Organism: Homo sapiens
Source: Enrichr library RNAseq Automatic GEO Signatures Human
Set type: genes differentially expressed between conditions of a GEO RNA-seq study

Up-regulated or higher (250):
DENND4A, ZFP91, CTC-471F3.5, PPM1E, RBM10, ATP6V0B, HOXA5, BSN, IER2, ERF, ZBTB6, PPP4R3A, ROCK1P1, INPP5J, DDX31, EEF1A1P7, SLC35F2, BRF2, SRRM2, DDX56, ZFAND2A, UPF3B, NFE2L1, NUSAP1, SND1,
ECSIT, ZNF697, ZBTB1, PPAN-P2RY11, TRIB1, PPCDC, EAF1, DOT1L, SLC25A38, RPL29, USP22, GLA, KLF4, TXNIP, FBXO46, TMEM101, MKNK2, RPS21, FOXK1, POU2F2, TEAD4, RBM15B, UBTF, RPRD2, EIF1,
TRMT61A, KPNB1, HSPBP1, ORMDL1, SMAD1, RAD21, PDPK1, ZNF644, UPK3BL1, ZCCHC12, SP3, ISL2, LMX1B, GS1-184P14.2, TRAF2, SIRT1, FIZ1, RADX, BRME1, COA7, ZNF473, ALAS1, KIF15, CRAMP1, GIGYF1,
FDX2, PPP1R15B, SPOUT1, RP11-140L24.4, ABCA3, RHOT2, RPL39, RPS11, ARHGEF19, GPR107, POLR2A, STUB1, MSX2, SMAD6, POLR3H, ECE2, ZFAND5, FOSB, MTA2, GFER, SATB1, CNTNAP3B, CYP4F3, FOXD4, RNPS1,
UBA1, RPS15, RPLP0, P2RY1, ZIC2, TWNK, WDR75, DEDD2, HHIP, ATRNL1, AMH, ZFP36L2, XPR1, PEX11A, PHF2, AC114755.7, SLC6A8, ZNF625-ZNF20, SLC43A2, AC024937.6, CREBBP, HERC2P10, GMPPB, RP11-137J7.3, ZNF316,
ATXN7L2, PIK3R1, ATP1B2, DNAH14, SLC8A3, NDUFB10, PDE8B, STXBP5L, GOLGA8UP, TNPO1, PKMYT1, KDM4A, RPS13, SMCR8, ERCC1, KAT2A, KLHL21, INA, CLEC4A, NFKBIB, NRP2, SMG9, ZIC5, FAM229A, SBNO1,
ARRDC2, SMOX, RP11-15J10.1, JTB, UTP25, TMEM145, FUT8, RPL32, DCUN1D2, TOB2, ARC, P2RY11, HIPK1, KPNA4, DEAF1, CPSF1P1, CRKL, ECH1, GPSM2, UPF1, MEIOC, BCL2L15, PKD1, POLR1E, PPP6R1,
EXOSC10, C11orf96, ADAMTS3, RP11-181C21.4, SIPA1L2, PROZ, EIF3L, ALKBH5, RP4-539M6.19, IBA57, TEDC2, NUDT16L1, DNAH17, RAB24, EME2, GTF3C4, AKAP8P1, RPL10, STK24, ECPAS, HEXIM1, POLD1, POLR1B, KLF11, CNPPD1,
KIF2C, GOLGA8A, DOLPP1, TNPO3, EFNB1, FAM53C, JMJD8, AP000769.1, PSMC3IP, ZNF574, GADD45G, NUTM2A, PITHD1, RECQL4, BAG1, TNPO2, NXF1, UBR4, L3MBTL2, ARRDC3, ECI1, GADD45A, MAFG, KIFC2, CIC,
PUM1, DLG4, RASSF1, SMG5, NME3, EEF1B2, RTN4RL1, MED1, IKZF5, NDRG1, POLR3C, AC104843.3, CH17-296N19.1, UBE2S, GADD45B, ZNF569, C8orf88, SHOC2, MYG1, MLST8, TBL2, RIMS4, RFPL4A, MZF1, ARID1A

Down-regulated or lower (250):
MAGED2, MT-ND3, FLOT2, ACTMAP, ATP6V0E2, BEX1, DPPA4, HMGN1, CBR3, ZACN, PLEKHH2, USB1, SPTBN1, UROS, CFL2, AC093616.4, NYNRIN, LITAF, SMG1P5, TP53I11, MAP7, PJA1, RPL41, DPY19L4, IL17RD,
CGNL1, CD99, VAV3, SFRP2, CEBPE, LAMB1, PUDP, STAMBP, ANP32B, LHX2, PLBD2, TCEAL7, RRBP1, DPH5, MRPS6, CLEC2B, RSPH3, SPINT1, CYP4X1, TMC6, APP, TMEM120B, EFR3B, ARLN, LAMA4,
RDH11, NSFP1, FRMD4B, LRP2, CDA, NDUFS6, NALCN, EXOC2, ADAMTS7, HEATR5A, MERTK, AFAP1L2, DDIT4L, POFUT1, ACADL, GMDS, DENND10, TUBB2B, TAF9B, MXRA7, IFT27, NECTIN2, F2R, FEZ2, PTTG1IP,
COX17, RGS9, ASAH1, RP11-577H5.5, TPH1, EIF4A1P2, RP11-178C3.6, RP11-19G24.1, LRRN3, TMEM33, OXGR1, SLC2A12, ARHGAP18, C6orf120, HOMEZ, AC010547.9, SLC37A1, SORBS2, MTRNR2L10, NINL, MT-CO2, MLYCD, ACAD11, GAA, RP11-27I1.4,
TXLNB, TNFRSF21, PROM1, PERP, CTSZ, ANKRD26, MTATP6P1, PPP4R4, MEAK7, TRABD2A, AC002310.11, DPYSL2, BASP1, TRIM2, GSTA4, MIMS2, ZNF532, STON1, KCNB2, CD109, MT-ND6, ATF4P3, VSIG10, SELENOP, LSS,
CALCRL, BORCS7-ASMT, MTM1, SLC16A2, GGA2, MTRNR2L11, TCEAL8, MAVS, ARHGEF3, PNMA2, MT-ND4L, CALD1, GOLGA8N, CFDP1, ZNF778, VAX1, TRAK2, ARPC3, SPAG6, DHCR7, DDR1, NUTF2, TFEB, FABP5P7, SACK1B,
FAM8A1, TCEAL4, SUCLG2, ZNF816-ZNF321P, THBS4, ALDH5A1, BEX4, AIG1, KREMEN1, FOXA2, DCDC2, CETN2, CTNNBIP1, SOD1, HPGD, CFAP298, PRSS23, SYNE1, CH17-472G23.2, ADD3, TPD52L1, SESN1, ZNF66, RP11-599J14.2, VPS13C,
MT-ND4, TCEAL3, DNMT3A, COL2A1, MPHOSPH6, DNASE1L1, RAC2, MT-ATP6, CMTM6, REEP3, SYNM, TMT1A, SELENON, MPP1, CHFR, COX4I1, HNRNPA1P54, ARMCX4, CHAF1B, BBOX1, ITGA8, DERA, MARVELD1, MT-CO3, PRXL2A,
PTGER4, MFSD6, DHFR, PATJ, FAM234A, FOXF2, DZIP3, PAFAH2, SPATA6, APEX2, PPIC, GALNT6, ABHD2, PPP2R2C, TCEAL9, DUSP22, TSPAN11, TTC12, CCDC15, HEPACAM, ME1, STS, LNX1, NDUFV3, CDK18,
NFATC2, TPMT, TBXT, PAPSS2, ETV4, NAP1L2, PFKL, SGPL1, RP5-981L23.2, ESRP2, ANXA4, MCOLN3, AC090094.1, HDAC7, RBP1, BEX3, SNAP91, UTRN, RPL3P4, HMGA2, ANXA3, ENPP5, C21orf58, PM20D2, CENPI

Gene list: Cchc-Type Zinc Nucleic Sequences GSE93051 1
Study: GSE93051
